BRD-A90131694_-666_MCF7_6.0_h_10.0_um
Homo sapiens, Harmonizome dataset LINCS L1000 CMAP Signatures of Differentially Expressed Genes for Small Molecules

Set type: small molecule perturbation
Association: gene-small molecule associations by differential expression of gene following small molecule perturbation
Measurement: gene expression by L1000 assay

Increased expression (11):
AZGP1, BMP4, CENPU, CITED2, FZD7, IPO13, PIK3CA, PKP4, RBPJ, SERPINE2, TENT5C

Decreased expression (6):
CADM1, HEY1, LAMP3, SERPINB2, ASCL1, CAST
